# BRD-K25013674

Organism: Homo sapiens
Source: Harmonizome dataset LINCS L1000 CMAP Chemical Perturbation Consensus Signatures
Set type: small molecule perturbation
Association: gene-small molecule associations by differential expression of gene following small molecule perturbation
Measurement: gene expression by L1000 assay

Increased expression (217):
PEPD, SOX10, ZDHHC14, RUNX3, PDE9A, ROPN1B, NHERF4, ZNF3, PCDHB12, PSPN, AHCY, KCNF1, MIA, EXOSC4, TGIF2, VGF, CEBPA, RAD54L2, BARX2, MAGEC2, ZNF286A, PLP1, THEM6, NOTCH4, PCDHA3,
EPPK1, SHMT1, RLBP1, PCDHB3, RFC3, WNT6, ATP5F1D, GSTZ1, MTCL2, SFRP1, BFAR, ILF2, ACOT7, PMEL, PPP1R1A, CLUHP3, AQP7, OPLAH, C2orf72, UEVLD, DGAT1, KCNK1, CARD14, MYBPC3, CASZ1,
LY6E, USP13, CADM1, EPHB4, MOSPD3, HIGD1A, TSG101, TOX4, NECAB3, GFUS, SAMD4B, BLMH, GNL3, SLC67A1-AS, ST3GAL5, MAFG, POLR2D, FBXL8, CHPF2, PITPNA, POLD1, PMS2P3, CIDEC, SLC66A2, SLC25A5,
SNAPC2, COX5A, CHMP6, DNAH3, GDPD3, INHBB, ANXA5, DCAF7, PML, AKAP13, CLCN2, KCNA2, WDR55, RGS6, SIT1, ADAMTS13, EXO1, CYC1, SNX11, SASH1, PELI1, GJC1, IRX4, TUFM, AGPAT3,
NEIL3, SLC6A11, PDLIM2, PCDHB6, GGCT, TFAP2C, FLVCR2, DPP6, TRAF4, TTYH1, PSMA5, BZW2, PPIB, OAZ2, TUBA4B, RAB5IF, CCDC57, POU2F2, PCDH9, KIFC3, SEMA3B, DBNDD1, UBE2G2, ARHGAP29, CYP4F2,
SEC23A, OVOL1, JMJD4, ATP5MC3, GPR161, PPCDC, RAP1B, SIRPA, SLC6A15, FASTKD4, NCAPH2, ZNF696, H2AC25, NSG1, TOM1L2, ANKRD2, LMO2, HOXD9, ISG20L2, RCC1, CR2, RPS6KA5, MALL, CGB3, GALK1,
RFC2, PNMA8A, PDZK1, DGCR6L, SERPINB13, VAPB, RCN2, GUK1, SEMA4G, EFNB3, PRELID3B, RAB21, CENPM, NT5DC3, TESC, IGFLR1, WWTR1, TULP1, ZFHX2, HOXC6, KRT83, CAB39, TYR, NOS1, ISOC2,
WIF1, TOMM22, MAP2, TEDC2, HNF1A, CCT6A, PYCR3, MAB21L4, ZBTB16, TRAPPC14, CRYBB2, MGAT3, TIGAR, SLC25A6, GAS8-AS1, ACSBG1, GYG2, GRM2, BET1L, KIF14, CORT, MIS18A, ELOVL2, STXBP6, ZNF768,
MS4A1, CENPN, MLANA, CHAF1B, MRPS11, SLC15A1, POP1, MDH1, ZKSCAN1, MC4R, GPR173, PAX3, PARD6A, TJP1, CHRNA5, B4GALT2, PCDHB11

Decreased expression (267):
LAMA3, PJA1, BDKRB1, TBX2, MAP2K5, DCAF17, WFDC1, SERPINB1, PPP3CC, ANO10, TBXA2R, RCAN2, TRH, RHOBTB1, SLC2A3, IL6, MAN1C1, IGHMBP2, SMARCAL1, ZEB2, ITGA8, FCHSD2, NABP1, IL24, PRKAA2,
NACA2, PLCB4, SOCS3, LCOR, PIGV, BDH1, CCL15, MANEA, HECW1, VPS33A, CEACAM6, LCN2, MED13L, ARL2, B3GALT2, ACADSB, DGKE, OXSR1, ERLIN2, ITGA9, TCFL5, JUP, AP1G1, CFTR, SCML2,
ARHGAP1, CERS6, ITGA1, TENM4, CLASRP, GTF2E2, VAV3, SIX2, DBR1, ADD1, FGF7, MORC1, NIPSNAP3B, DACT1, VPREB1, FHIT, AKAP8L, NOX1, ZKSCAN8, VLDLR, NPVF, TPSAB1, LARP6, SCARF1, VAMP3,
SLC12A6, GYPB, PLPP3, LUZP1, SEMG2, TLK2, JCHAIN, DNAJC13, KAT7, MYLK, GYPA, SHB, KLHL26, PIH1D1, TBXT, DIAPH3, RAB1B, TCTN1, DENND4A, MAGI2, PDE1A, ARAF, NR3C2, R3HDM1, HBD,
PDZRN4, AP1M2, OLFML1, PDE5A, IKBKE, CXCR4, ASB8, ZNF571, NID2, IFNA5, VPS8, GNAT3, MAN1A1, TNIP2, PSG9, PTP4A2, HBB, ANKRD13C-DT, SUN2, SPTA1, KLF8, CLEC5A, HGF, TFF3, S100A12,
TRAF5, ST18, MAP3K7CL, CPQ, UBE3B, PEX14, FAM204A, DSP, MAPK13, SLC4A1, METTL18, CLCA2, GPKOW, TSR2, ARCN1, NMBR, TOR4A, ACOX3, TTC28, HCRTR2, SORBS2, LASP1, VGLL3, IPCEF1, C1GALT1,
FZD10, VIM, P2RY13, PDE1C, LINC01278, MMP8, ACTC1, OR52A1, CTCF, TSC1, AMMECR1, RPH3AL, WDR7, ATG7, LAX1, PITX2, AGTR1, RCOR3, CTAGE1, APBB2, SCRN3, SCGB1D1, GDI2, IST1, ADD3,
IMPG1, LDLRAP1, CNTNAP2, RUNX2, MS4A2, SSPN, KCNK3, ABCC8, ENC1, ZNF257, TRMT5, PIP, NFASC, NMRK1, ZNF528, FPGT, SMC3, IL7, KCND3, RET, SLC7A2, NBAS, RBPMS, SLC4A1AP, ECT2,
MEFV, VAMP2, TCEAL1, KCNJ15, CYLC2, ATP13A3, ARMCX2, PCDH12, VEGFC, TAS2R16, TSC22D1, TNIP3, KIF4A, PTGER2, CEACAM8, USP21, MTUS2, ZNF214, TAS2R9, POU2F3, CDKL1, ZNF552, S100A9, RNF34, TXLNA,
MEAF6, PDGFRB, CDKN2AIP, SIGLEC6, ITGAL, HNRNPU, LAMP1, KCNJ3, STAC, KCNJ2, S100A7, HRH4, ZNF254, RPAP3, TCL1B, RPL23AP7, MSRB2, DRC8, MSL2, GALNT7, NSUN7, S100A8, MAP3K5, CD74, TMEM131L,
KLHL3, TRIM24, CCL11, TTI2, PF4V1, ZNF695, PI3, TRPA1, TMLHE, ADAM12, ZNF175, MAN2B2, LRP5L, GOLGA1, ST3GAL1, PLXND1, ALDH6A1
